# decamethonium bromide-2933

Organism: Homo sapiens
Source: Enrichr library Old CMAP
Set type: genes differentially expressed after treatment with a drug or compound
Resource: http://www.broadinstitute.org/cmap/

Up-regulated or higher (100):
ATP13A2, CTSF, RPL23AP32, IFNA14, ACSS3, POFUT1, BCL2, RAB40AL, CD59, NTRK2, BEST2, TTLL1, GRIN2A, ZFTRAF1, FLT3LG, FBXO31, TMEM63A, SLC17A7, ARVCF, CROT, HLA-DQB2, TCP10L, RRBP1, PML, KIF1C,
PHF7, KLHL28, DNAJC16, ACACB, PAPPA2, SLC12A5, H4C8, PNPLA4, RPL10L, CCND2, ADAM12, TTLL5, MGC13053, SPTAN1, RPL37A, IGFBP6, PTPRN2, IL12RB1, ZNF362, CD1E, CIB2, FXYD1, SLC11A1, FAM13A, ZNF185,
TMEM176A, ARHGAP26, CCL22, H1-3, CLSPN, SEMA4C, FGFR1, C1orf105, SLC25A23, HNMT, CLCN7, CEP41, LOC100288679, SHPK, NF2, ALDH1B1, SPPL2B, SAFB, PLA2G4C, BCAN, ICOSLG, SLC35G2, CNOT4, DMC1, LTBP1,
SPACA9, KLF5, MED25, SP140, BMP15, TRMT44, GPR161, AVIL, DCAKD, FGB, NECAB2, FGF22, NCKIPSD, TBL1Y, ABTB2, CXCL6, VDR, CMKLR2, DLGAP4, CDH6, GPR153, MAP4, AP3S2, TAPT1, FGFBP1

Down-regulated or lower (100):
- RELB (RELB proto-oncogene, NF-kB subunit)
- VCPKMT (valosin containing protein lysine methyltransferase)
- TPRA1 (transmembrane protein adipocyte associated 1)
- TMEM134 (transmembrane protein 134)
- EGR2 (early growth response 2)
- USP19 (ubiquitin specific peptidase 19)
- ANTKMT (adenine nucleotide translocase lysine methyltransferase)
- ZBED1 (zinc finger BED-type containing 1)
- SNX6 (sorting nexin 6)
- FES (FES proto-oncogene, tyrosine kinase)
- MXD3 (MAX dimerization protein 3)
- SEMA3G (semaphorin 3G)
- MYL5 (myosin light chain 5)
- APOBR (apolipoprotein B receptor)
- IDI2-AS1 (IDI2 antisense RNA 1)
- ARL15 (ARF like GTPase 15)
- RASSF1 (Ras association domain family member 1)
- ACYP2 (acylphosphatase 2)
- MTNAP1 (mitochondrial nucleoid associated protein 1)
- GPATCH2 (G-patch domain containing 2)
- UBIAD1 (UbiA prenyltransferase domain containing 1)
- LINC00597 (long independently transcribed non-coding RNA 597)
- HOPX (HOP homeobox)
- CPTP (ceramide-1-phosphate transfer protein)
- ZC4H2 (zinc finger C4H2-type containing)
- TEC (tec protein tyrosine kinase)
- FUT8 (fucosyltransferase 8)
- THRAP3 (thyroid hormone receptor associated protein 3)
- XYLT2 (xylosyltransferase 2)
- CREB3 (cAMP responsive element binding protein 3)
- INPP1 (inositol polyphosphate-1-phosphatase)
- PYCR1 (pyrroline-5-carboxylate reductase 1)
- SLC7A7 (solute carrier family 7 member 7)
- EEF2KMT (eukaryotic elongation factor 2 lysine methyltransferase)
- DTWD1 (DTW motif tRNA-uridine aminocarboxypropyltransferase 1)
- ATAD3A (ATPase family AAA domain containing 3A)
- PCBD1 (pterin-4 alpha-carbinolamine dehydratase 1)
- TNFRSF10D (TNF receptor superfamily member 10d)
- GJA1 (gap junction protein alpha 1)
- LNPEP (leucyl and cystinyl aminopeptidase)
- FGGY (FGGY carbohydrate kinase domain containing)
- TM7SF2 (transmembrane 7 superfamily member 2)
- GLTP (glycolipid transfer protein)
- TRPS1 (transcriptional repressor GATA binding 1)
- HERC6 (HECT and RLD domain containing E3 ubiquitin protein ligase family member 6)
- HOXA1 (homeobox A1)
- FUZ (fuzzy planar cell polarity protein)
- FBXO34 (F-box protein 34)
- CYSLTR1 (cysteinyl leukotriene receptor 1)
- ERN2 (endoplasmic reticulum to nucleus signaling 2)
- DENND2D (DENN domain containing 2D)
- ZNF701 (zinc finger protein 701)
- RABAC1 (Rab acceptor 1)
- ERCC3 (ERCC excision repair 3, TFIIH core complex helicase subunit)
- PRRG4 (proline rich and Gla domain 4)
- SPAG4 (sperm associated antigen 4)
- TNFRSF12A (TNF receptor superfamily member 12A)
- RPAP1 (RNA polymerase II associated protein 1)
- TWNK (twinkle mtDNA helicase)
- DEPDC5 (DEP domain containing 5, GATOR1 subcomplex subunit)
- ERCC6 (ERCC excision repair 6, chromatin remodeling factor)
- SP1 (Sp1 transcription factor)
- MTHFS (methenyltetrahydrofolate synthetase)
- PNOC (prepronociceptin)
- KAT2A (lysine acetyltransferase 2A)
- PPFIA4 (PPFI scaffold protein A4)
- ACADS (acyl-CoA dehydrogenase short chain)
- RFPL1S (RFPL1 antisense RNA 1)
- NOL6 (nucleolar protein 6)
- ZNF767P (zinc finger family member 767, pseudogene)
- ZNF580 (zinc finger protein 580)
- F8 (coagulation factor VIII)
- STT3A (STT3 oligosaccharyltransferase complex catalytic subunit A)
- SLC15A3 (solute carrier family 15 member 3)
- MICAL3 (microtubule associated monooxygenase, calponin and LIM domain containing 3)
- POR (cytochrome p450 oxidoreductase)
- RPS6KB2 (ribosomal protein S6 kinase B2)
- ENTPD6 (ectonucleoside triphosphate diphosphohydrolase 6)
- ATP6V0E2 (ATPase H+ transporting V0 subunit e2)
- FANCF (FA complementation group F)
- CSF3R (colony stimulating factor 3 receptor)
- IFIT2 (interferon induced protein with tetratricopeptide repeats 2)
- GIN1 (gypsy retrotransposon integrase 1)
- BAHD1 (bromo adjacent homology domain containing 1)
- CLEC2D (C-type lectin domain family 2 member D)
- KDM7A (lysine demethylase 7A)
- MED15 (mediator complex subunit 15)
- AP3M2 (adaptor related protein complex 3 subunit mu 2)
- USB1 (U6 snRNA biogenesis phosphodiesterase 1)
- CDKN2D (cyclin dependent kinase inhibitor 2D)
- NFKBIL1 (NFKB inhibitor like 1)
- FKBP14 (FKBP prolyl isomerase 14)
- MED22 (mediator complex subunit 22)
- SOAT1 (sterol O-acyltransferase 1)
- PITPNM1 (phosphatidylinositol transfer protein membrane associated 1)
- ST8SIA4 (ST8 alpha-N-acetyl-neuraminide alpha-2,8-sialyltransferase 4)
- ZNF324 (zinc finger protein 324)
- APOBEC3C (apolipoprotein B mRNA editing enzyme catalytic subunit 3C)
- SIDT1 (SID1 transmembrane family member 1)
- ADAP2 (ArfGAP with dual PH domains 2)
